# linc1632 experiment 181

Organism: Mus musculus
Source: LncRNA2Target, expression changes after lncRNA knockdown or overexpression

Genes that go up (98):
Pnma2, Bcl3, Rab20, Igflr1, Ncbp2as2, Msl1, Ccm2, Mypop, Gpr146, Stbd1, Slc25a38, Anapc11, Or8b41, Proser3, Sfxn4, Hspa4l, Mkks, Cars2, Fancc, Zfp748, Ppcdc, Eif1b, Abhd8, Tal1, Rab34,
Tmem229b, Ogfod2, Zbtb40, Dynll1, Ero1b, Hycc1, Thap1, Dennd6b, Tbc1d9b, Dnajb1, Gm6994, Plxnd1, Lrp3, Icmt, Trim32, Jmjd6, Ppfia2, Hspa1a, Dedd2, Nutf2, Adat1, Dnaja4, Mrrf, Irak3, Hsph1,
Trim11, Ccdc134, Stx18, Ahsa2, Rhobtb2, Gm8579, H2-DMa, Lman2l, Slc25a22, Mogs, Qrsl1, Cbx2, Fbln7, Nr2f6, Cdk20, Stxbp5, Rgl1, Ece2, Acot7, Lyst, 2310061I04Rik, Mettl16, Hspa1b, Pebp1, Samd1,
Tbx1, Eno2, Edc3, Hmx1, Ddit3, Gfod2, Spire2, Fkbp4, Angptl7, Galnt16, Trip10, Odad3, Creld2, Sema6b, Dnajb2, Six5, Stip1, Abhd3, Mmgt1, Pycr3, Hdac11, Twnk, Krtcap2

Genes that go down (44):
- Accs (1-aminocyclopropane-1-carboxylate synthase (inactive))
- Adss
- Alkbh3 (alkB homolog 3, alpha-ketoglutarate-dependent dioxygenase)
- Arfrp1 (ARF related protein 1)
- Bin3 (bridging integrator 3)
- Cenpp (centromere protein P)
- Dbr1 (debranching RNA lariats 1)
- Eif2s3y (eukaryotic translation initiation factor 2, subunit 3, structural gene Y-linked)
- Epn2 (epsin 2)
- Glrx5 (glutaredoxin 5)
- Haus2 (HAUS augmin-like complex, subunit 2)
- Herc3 (hect domain and RLD 3)
- Idi1 (isopentenyl-diphosphate delta isomerase)
- Lefty1 (left right determination factor 1)
- Lgals8 (lectin, galactose binding, soluble 8)
- Lin9 (lin-9 DREAM MuvB core complex component)
- Marchf7 (membrane associated ring-CH-type finger 7)
- Mir22hg (Mir22 host gene (non-protein coding))
- Mis18bp1 (MIS18 binding protein 1)
- Mpdu1 (mannose-P-dolichol utilization defect 1)
- Mpv17l (Mpv17 transgene, kidney disease mutant-like)
- Nmd3 (NMD3 ribosome export adaptor)
- Nploc4 (NPL4 homolog, ubiquitin recognition factor)
- Nqo1 (NAD(P)H dehydrogenase, quinone 1)
- Pold3 (polymerase (DNA-directed), delta 3, accessory subunit)
- Polr3g (polymerase (RNA) III (DNA directed) polypeptide G)
- Rbbp7 (retinoblastoma binding protein 7, chromatin remodeling factor)
- Rbm3 (RNA binding motif (RNP1, RRM) protein 3)
- Rbm34 (RNA binding motif protein 34)
- Rcor2 (REST corepressor 2)
- Sass6 (SAS-6 centriolar assembly protein)
- Sdr39u1 (short chain dehydrogenase/reductase family 39U, member 1)
- Snw1 (SNW domain containing 1)
- Spdl1 (spindle apparatus coiled-coil protein 1)
- Specc1 (sperm antigen with calponin homology and coiled-coil domains 1)
- Spryd4 (SPRY domain containing 4)
- Srsf5 (serine and arginine-rich splicing factor 5)
- Tbcc (tubulin-specific chaperone C)
- U2surp (U2 snRNP-associated SURP domain containing)
- Ublcp1 (ubiquitin-like domain containing CTD phosphatase 1)
- Usp14 (ubiquitin specific peptidase 14)
- Vrk1 (vaccinia related kinase 1)
- Zdhhc9 (zinc finger, DHHC domain containing 9)
- Zfp704 (zinc finger protein 704)
